Organism: Mus musculus
Source: Enrichr library SysMyo Muscle Gene Sets
Set type: genes differentially expressed in disease samples or models against controls
Resource: http://sys-myo.rhcloud.com/

Down-regulated or lower (184):
1110002E22Rik, A930003A15Rik, Aamdc, Acta1, Acta2, Actc1, Actn3, Ahsa2, Angpt1, Ankrd1, Arl15, Armcx4, Art1, Asb5, Atp2a1, Atp2a2, Bex1, Bid, Bin1, Blmh, Bop1, C1qtnf3, Cacna1s, Cacna2d1, Cacng1,
Cap2, Casq2, Cavin2, Cavin4, Cbr2, Cd200, Cd24a, Cd28, Cfl2, Chordc1, Chrna1, Chrnb1, Chrng, Ckm, Cmbl, Cox6a2, Csrp3, Deptor, Dhrs7c, Dio2, Dusp14, Eda2r, Eif2b3, Enho, Eno3,
Fam13c, Fam20a, Fgf21, Fhl1, Fibin, Fig4, Flnc, Flrt2, Fst, G0s2, Gatm, Gga2, Gyg1, Hjv, Hsp25-ps1, Hspb2, Iffo1, Igfbp5, Irs1, Itga7, Jph1, Klhl30, Klhl40, Klhl41, Ldb3,
Lima1, Lmod2, Lmod3, Lpar4, Lpl, Lrp4, Lrrn1, Marchf11, Mb, Mef2a, Mef2c, Mgp, Mid1ip1, Morc4, Mrln, Ms4a4d, Msln, Mss51, Mybpc1, Mybpc2, Mybph, Myh3, Myh4, Myh8, Myl2,
Mylpf, Mymk, Mymx, Myod1, Myog, Myom2, Myoz2, Npnt, Nrap, Nrep, Ogn, Otud1, Pacsin3, Pdlim3, Peg3, Pgam2, Phf10, Phkb, Pitx2, Pkia, Plpp1, Popdc1, Popdc3, Ppp2r3a, Prepl,
Prkag3, Psat1, Psmc3, Psph, Ptgis, Pygm, Rab40b, Rbm24, Reep1, Rpl5, Rtn2, Cd36, Scx, Serpinb1a, Sertad4, Sgca, Sgcg, Shmt2, Slc20a2, Slc44a2, Smpx, Snx5, Sorbs1, Srl, Styxl2,
Svil, Synpo2l, Sytl2, Tbx15, Tcap, Tceal7, Tceal8, Tecrl, Tgfb3, Tgm2, Timp2, Tmem182, Tmem38a, Tmem38b, Tmem47, Tmem64, Tnnc2, Tnni2, Tnnt1, Tnnt2, Tnnt3, Tpm2, Trdn, Trim13, Trim54,
Trim63, Tsc22d3, Tspan13, Tspan7, Ttn, Txlnb, Unc45b, Vgll2, Vgll3

Gene list: MGS1038 Murine C2C12 myotube 3d diff PGC1a expression and DFO iron chelator v control GSE42299
Study: GSE42299
